Organism: Homo sapiens
Source: Harmonizome dataset Tahoe Therapeutics Tahoe 100M Perturbation Atlas
Set type: drug perturbation
Association: gene-drug perturbation associations by differential expression of gene following drug perturbation
Measurement: gene expression by RNA-seq

Increased expression (40):
- GAPDH (glyceraldehyde-3-phosphate dehydrogenase)
- EGFR (epidermal growth factor receptor)
- HSP90B1 (heat shock protein 90 beta family member 1)
- LAMA4 (laminin subunit alpha 4)
- GBE1 (1,4-alpha-glucan branching enzyme 1)
- DSCAM (DS cell adhesion molecule)
- EHBP1 (EH domain binding protein 1)
- AHNAK (AHNAK nucleoprotein)
- NDRG1 (N-myc downstream regulated 1)
- ERO1A (endoplasmic reticulum oxidoreductase 1 alpha)
- ANKRD11 (ankyrin repeat domain 11)
- IMMP2L (inner mitochondrial membrane peptidase subunit 2)
- KCNMA1 (potassium calcium-activated channel subfamily M alpha 1)
- GPC6 (glypican 6)
- TBC1D22A (TBC1 domain family member 22A)
- AKAP12 (A-kinase anchoring protein 12)
- SLTM (SAFB like transcription modulator)
- ENO1 (enolase 1)
- ZSWIM6 (zinc finger SWIM-type containing 6)
- TPT1 (tumor protein, translationally-controlled 1)
- EFNA5 (ephrin A5)
- PRKCA (protein kinase C alpha)
- PTK2 (protein tyrosine kinase 2)
- BIRC6 (baculoviral IAP repeat containing 6)
- AGAP1 (ArfGAP with GTPase domain, ankyrin repeat and PH domain 1)
- MYO1E (myosin IE)
- ERRFI1 (ERBB receptor feedback inhibitor 1)
- USP34 (ubiquitin specific peptidase 34)
- SLC38A2 (solute carrier family 38 member 2)
- HSPA5 (heat shock protein family A (Hsp70) member 5)
- ZFAND3 (zinc finger AN1-type containing 3)
- ARHGEF12 (Rho guanine nucleotide exchange factor 12)
- ANKRD17 (ankyrin repeat domain 17)
- PGK1 (phosphoglycerate kinase 1)
- FN1 (fibronectin 1)
- LDHA (lactate dehydrogenase A)
- SMURF1 (SMAD specific E3 ubiquitin protein ligase 1)
- FNDC3B (fibronectin type III domain containing 3B)
- SBF2 (SET binding factor 2)
- NAP1L1 (nucleosome assembly protein 1 like 1)

Decreased expression (61):
- TRIO (trio Rho guanine nucleotide exchange factor)
- VIM (vimentin)
- RPS8 (ribosomal protein S8)
- ITGB1 (integrin subunit beta 1)
- TMSB10 (thymosin beta 10)
- B2M (beta-2-microglobulin)
- RPL19 (ribosomal protein L19)
- NKD1 (NKD inhibitor of Wnt signaling pathway 1)
- MT2A (metallothionein 2A)
- LMO7 (LIM domain 7)
- TPM4 (tropomyosin 4)
- HERC4 (HECT and RLD domain containing E3 ubiquitin protein ligase 4)
- JARID2 (jumonji and AT-rich interaction domain containing 2)
- MAML2 (mastermind like transcriptional coactivator 2)
- COL5A2 (collagen type V alpha 2 chain)
- NAV2 (neuron navigator 2)
- HSP90AA1 (heat shock protein 90 alpha family class A member 1)
- RPS12 (ribosomal protein S12)
- CD44 (CD44 molecule (IN blood group))
- CALM2 (calmodulin 2)
- ROBO2 (roundabout guidance receptor 2)
- RPLP1 (ribosomal protein lateral stalk subunit P1)
- RPS16 (ribosomal protein S16)
- RPLP2 (ribosomal protein lateral stalk subunit P2)
- RPS3 (ribosomal protein S3)
- CXCL8 (C-X-C motif chemokine ligand 8)
- GMDS (GDP-mannose 4,6-dehydratase)
- SNX9 (sorting nexin 9)
- RUNX1 (RUNX family transcription factor 1)
- COL6A3 (collagen type VI alpha 3 chain)
- RIGI (RNA sensor RIG-I)
- PPFIBP1 (PPFIB scaffold protein 1)
- CARD16 (caspase recruitment domain family member 16)
- MACF1 (microtubule actin crosslinking factor 1)
- ITGA6 (integrin subunit alpha 6)
- ZBTB20 (zinc finger and BTB domain containing 20)
- PTMA (prothymosin alpha)
- WASF2 (WASP family member 2)
- EZR (ezrin)
- TCF7L2 (transcription factor 7 like 2)
- SPATA13 (spermatogenesis associated 13)
- MYO6 (myosin VI)
- STAG2 (STAG2 cohesin complex component)
- SERPINE1 (serpin family E member 1)
- SRRM2 (serine/arginine repetitive matrix 2)
- DST (dystonin)
- TAS2R14 (taste 2 receptor member 14)
- CDC42BPA (CDC42 binding protein kinase alpha)
- EXT1 (exostosin glycosyltransferase 1)
- LAMB3 (laminin subunit beta 3)
- MMAB (metabolism of cobalamin associated B)
- PABPC1 (poly(A) binding protein cytoplasmic 1)
- RBM25 (RNA binding motif protein 25)
- KHDRBS1 (KH RNA binding domain containing, signal transduction associated 1)
- FTL (ferritin light chain)
- RPL26 (ribosomal protein L26)
- JMJD1C (jumonji domain containing 1C)
- RNF213 (ring finger protein 213)
- ASPH (aspartate beta-hydroxylase)
- GPRC5A (G protein-coupled receptor class C group 5 member A)
- HSP90AB1 (heat shock protein 90 alpha family class B member 1)

Gene list: Belumosudil (mesylate)_NCI-H596
Belumosudil (mesylate) perturbation in NCI-H596 cell line (Tahoe Therapeutics)
